Gene set: Bimiralisib_NCI-H1573
Species: Homo sapiens
Database: Harmonizome dataset Tahoe Therapeutics Tahoe 100M Perturbation Atlas
Description: Bimiralisib perturbation in NCI-H1573 cell line (Tahoe Therapeutics)
Set type: drug perturbation
Association: gene-drug perturbation associations by differential expression of gene following drug perturbation
Measurement: gene expression by RNA-seq

Increased expression (100):
GAPDH, ERO1A, SEMA3C, ARIH1, ELL2, NR3C1, HSP90B1, FAM13A, PDE4D, JMJD1C, DSCAM, VMP1, GPRC5A, SLC9D1, NAMPT, HSP90AB1, ARRDC3, NSUN6, CPE, NFKB1, AKAP9, EYA2, SPAG9, AGO2, HIVEP2,
RPS2, NR4A3, RABGEF1, RPS12, P4HA1, GOLGB1, DNAJC3, RALGAPA1, PCBP2, PDIA3, KDM2A, TMTC2, KYNU, GOLGA4, ZNF638, RNF19A, REL, TSC22D2, DOCK5, FHIP1A, RPS3, NGLY1, ATP1B3, P4HB, ERRFI1,
PABPC1, PM20D1, PTPRD, ABTB2, SIK3, RPS6, B2M, BPTF, CCNH, TMF1, PRELID2, RNF145, CSNK1A1, AHR, EIF2AK2, SUCO, GPHN, WDR26, ARID4B, ATF6, ANKRD17, HELZ, FZR1, RPL17-C18orf32, MAP7,
NFAT5, PPP1R15A, ELF3, KIAA1217, KMT2E, FAAH2, CES1, CHD1, ZC3H12B, MYO6, EIF4B, BOD1L1, BMP6, TES, RBM39, RPS8, BNIP3L, DENND4A, RAD51B, ZBTB20, ZNF292, NFE2L2, USP9X, PER2, DTNA

Decreased expression (100):
- EGFR (epidermal growth factor receptor)
- THSD4 (thrombospondin type 1 domain containing 4)
- ASPH (aspartate beta-hydroxylase)
- PTPRM (protein tyrosine phosphatase receptor type M)
- TMSB10 (thymosin beta 10)
- LAMC2 (laminin subunit gamma 2)
- ACTG1 (actin gamma 1)
- SHANK2 (SH3 and multiple ankyrin repeat domains 2)
- CEACAM6 (CEA cell adhesion molecule 6)
- ANXA2 (annexin A2)
- CD55 (CD55 molecule (Cromer blood group))
- PKM (pyruvate kinase M1/2)
- KRT18 (keratin 18)
- SCEL (sciellin)
- CAV1 (caveolin 1)
- CEACAM5 (CEA cell adhesion molecule 5)
- LAMA4 (laminin subunit alpha 4)
- KCNMA1 (potassium calcium-activated channel subfamily M alpha 1)
- AHNAK (AHNAK nucleoprotein)
- HERC4 (HECT and RLD domain containing E3 ubiquitin protein ligase 4)
- LDHA (lactate dehydrogenase A)
- ITGB1 (integrin subunit beta 1)
- SOD2 (superoxide dismutase 2)
- PHLDB2 (pleckstrin homology like domain family B member 2)
- S100A10 (S100 calcium binding protein A10)
- TXNRD1 (thioredoxin reductase 1)
- SEMA4B (semaphorin 4B)
- OSMR (oncostatin M receptor)
- FLNB (filamin B)
- H1-0 (H1.0 linker histone)
- CCND1 (cyclin D1)
- NPAS2 (neuronal PAS domain protein 2)
- RNF213 (ring finger protein 213)
- KRT8 (keratin 8)
- RAB27B (RAB27B, member RAS oncogene family)
- PDLIM5 (PDZ and LIM domain 5)
- MACF1 (microtubule actin crosslinking factor 1)
- KRT7 (keratin 7)
- CP (ceruloplasmin)
- MYL12A (myosin light chain 12A)
- AGAP1 (ArfGAP with GTPase domain, ankyrin repeat and PH domain 1)
- LPP (LIM domain containing preferred translocation partner in lipoma)
- BZW1 (basic leucine zipper and W2 domains 1)
- LAMB3 (laminin subunit beta 3)
- AHNAK2 (AHNAK nucleoprotein 2)
- CALM1 (calmodulin 1)
- INTS6 (integrator complex subunit 6)
- SLC38A2 (solute carrier family 38 member 2)
- GSK3B (glycogen synthase kinase 3 beta)
- NABP1 (nucleic acid binding protein 1)
- DYNC1H1 (dynein cytoplasmic 1 heavy chain 1)
- MAML3 (mastermind like transcriptional coactivator 3)
- PATJ (PATJ crumbs cell polarity complex component)
- GRAMD1B (GRAM domain containing 1B)
- PRKCA (protein kinase C alpha)
- BRIP1 (BRCA1 interacting DNA helicase 1)
- POTEF (POTE ankyrin domain family member F)
- LOC112694756 (uncharaterized LOC112694756)
- GRB10 (growth factor receptor bound protein 10)
- SDC1 (syndecan 1)
- LRP1B (LDL receptor related protein 1B)
- MYO1D (myosin ID)
- IGF1R (insulin like growth factor 1 receptor)
- AKAP13 (A-kinase anchoring protein 13)
- PLEC (plectin)
- CUX1 (cut like homeobox 1)
- TBC1D8 (TBC1 domain family member 8)
- SLC35F3 (solute carrier family 35 member F3)
- NTSR1 (neurotensin receptor 1)
- TPM4 (tropomyosin 4)
- DIP2B (DIP2 acetate--CoA ligase B (putative))
- GULP1 (GULP PTB domain containing engulfment adaptor 1)
- PTMA (prothymosin alpha)
- LMO7 (LIM domain 7)
- PITPNC1 (phosphatidylinositol transfer protein cytoplasmic 1)
- EGR1 (early growth response 1)
- AMOTL1 (angiomotin like 1)
- ASAP1 (ArfGAP with SH3 domain, ankyrin repeat and PH domain 1)
- MAP3K20 (mitogen-activated protein kinase kinase kinase 20)
- ITGA6 (integrin subunit alpha 6)
- PTPN12 (protein tyrosine phosphatase non-receptor type 12)
- PSD3 (pleckstrin and Sec7 domain containing 3)
- MCL1 (MCL1 apoptosis regulator, BCL2 family member)
- EHBP1 (EH domain binding protein 1)
- ARPC2 (actin related protein 2/3 complex subunit 2)
- EFNA5 (ephrin A5)
- TANC2 (tetratricopeptide repeat, ankyrin repeat and coiled-coil containing 2)
- SPIRE1 (spire type actin nucleation factor 1)
- HMGA1 (high mobility group AT-hook 1)
- GM2A (ganglioside GM2 activator)
- PHLDA1 (pleckstrin homology like domain family A member 1)
- MBOAT2 (membrane bound glycerophospholipid O-acyltransferase 2)
- RIN2 (Ras and Rab interactor 2)
- PTPRJ (protein tyrosine phosphatase receptor type J)
- SDC4 (syndecan 4)
- PTK2 (protein tyrosine kinase 2)
- NHS (NHS actin remodeling regulator)
- DSG2 (desmoglein 2)
- CELSR1 (cadherin EGF LAG seven-pass G-type receptor 1)
- FERMT1 (FERM domain containing kindlin 1)
